TMEM161A
Homo sapiens, CM4AI KOLF21J CRISPRi Gene Perturbation Atlas, Harmonizome

Up-regulated genes (274):
A3GALT2, ABCA9, ABHD15, ACTL6A, AFM, AGMO, AKNAD1, AKR1D1, AKT1S1, ALG6, ALPG, ANAPC2, ANKRD33B, ANKRD34A, ANKRD6, APOBEC3H, ARHGAP5, ARHGDIB, ASB15, ATP13A4, ATP6AP1, ATPAF1, AXDND1, B4GALNT1, BCL2A1,
BMP3, BRDT, BRWD1, BSND, C1orf105, C1QL4, C1QTNF1, CACNB1, CAPSL, CARD18, CASP10, CCL27, CCN3, CCN6, CCR6, CCRL2, CD160, CELA2A, CELF3, CEMP1, CEP164, CFAP300, CFAP52, CFHR1, CFHR3,
CHST7, CIMIP7, CLCNKA, CLNK, CLXN, CNGA1, CNTFR, CNTN2, COL15A1, CPLX3, CPSF6, CTSE, CYBA, CYGB, CYP2A6, DCAF4L1, DCST2, DGCR8, DNAJC8, DOK2, DR1, DRC7, EBF3, EHBP1L1, EIF3D,
ELAC1, EPCIP, EPHX1, ERF, ETV4, FAM25A, FBLIM1, FCER2, FGG, GABRR1, GAD2, GALNTL5, GATA4, GCNT3, GEMIN8, GFAP, GGT5, GJD4, GLIPR1L2, GNG10, GOLGA6B, GOLGA6C, GPN1, GPR12, GPR150,
GRAPL, GSC, H1-4, HELT, HES2, HES4, HHLA2, HOMER3, HOXB2, HRG, HSD17B1, HSH2D, HSPA4, HTR3C, IFIT1B, IL16, IL31RA, IL6, INSM1, INSRR, INTS6L, ISLR2, ITCH, ITPKA, KCNE4,
KCNK9, KHDC1L, KIF3B, KLF17, KLF2, KMT2A, KMT5C, KRT20, KRT27, KTN1, LCP1, LIM2, LMAN1L, LONRF1, LRG1, LRIT3, LRRTM1, MAB21L3, MAMLD1, MAP2, MAP3K3, MAPKAPK5, MBLAC1, MCEMP1, MEN1,
MISP, MLC1, MMRN2, MS4A6E, MSANTD1, MYLK2, MYO16, NAT14, NIPAL4, NKX6-1, NMUR2, NOTCH2NLR, NPIPB8, NPR3, NR1I3, NR2C2AP, NSG1, NXF2, NXPE1, OLFML2A, OR10A2, OR10A4, OR2T8, OR5B2, OR7A17,
PAX6, PBDC1, PCDHGA9, PCSK9, PDCD11, PDE3B, PER2, PFN2, PGAP3, PIK3R6, PKDREJ, PKP1, PLAAT4, PLN, PLPPR3, PNMA5, PNPLA1, POF1B, POLD2, POU2F3, PROP1, PRR18, PRR35, PRRC2C, PRXL2B,
PSMD8, RAET1G, RAPSN, RESP18, RGS4, RNASE9, RPA4, RSPH6A, RSPO1, RTL1, S100A5, SAA4, SAMD5, SCIMP, SGCA, SH2D7, SIX1, SLC22A9, SLC24A1, SLC25A40, SLC2A4, SLC41A2, SLC6A13, SLC9C2, SLFN11,
SMPD3, SOWAHB, SP2, SPACA5, SPOCK2, SPRR2F, STMN3, STMND1, SWT1, SYCP2, TAF9B, TAS2R46, TBL3, TBX1, TDO2, TG, TKTL1, TLR1, TMEM100, TMEM176A, TMEM184A, TMEM212, TMEM276-ZFTRAF1, TMPRSS11F, TOMM20,
TP73, TPTE2, TREM2, TRHR, TRPV3, TSPYL6, TTC36, TTLL13, TUBB1, TUBGCP2, UCP1, UMOD, UNC45B, UPK1B, USP17L7, USP50, VWA7, VXN, WDFY4, WFDC10A, YBX3, ZNF282, ZNF443, ZP1
